# S-propranolol-3523

Organism: Homo sapiens
Source: Harmonizome dataset CMAP Signatures of Differentially Expressed Genes for Small Molecules
Set type: small molecule perturbation
Association: gene-small molecule associations by differential expression of gene following small molecule perturbation
Measurement: gene expression by microarray

Increased expression (99):
ADRB1, AKR1D1, ALOXE3, AMELX, AQP4, ARHGAP33, ARHGAP4, BTBD8, BTN3A1, BTNL2, C3, CASP10, CASP4, CATSPERB, CCDC57, CD226, CD34, CD83, CFHR4, CILP, COPZ2, CTNNA2, CUX2, DDR1-DT, DICER1,
DIS3, DNAH7, DNAJC4, EDA, ELAC1, EPHB2, EXTL3, FBXW10B, FOXG1, FZD9, GSTA3, H4C1, H6PD, HDAC6, HPX, HTR6, ICAM5, ICOSLG, IHH, IPO8, ITGB3, KCNJ5, KLK3, KLRA1P, KRT31,
LARP4B, LOXL2, LY6G6C, MAFF, MAPK8IP3, MICAL2, MS4A2, MTMR8, MUC4, MYLK, NFATC1, NGFR, NIN, NMT2, PCM1, PDE3B, PDZD2, PKNOX2, PLCE1, PPIL2, PRDX2, PTPRH, PVRIG, RAB3IL1, RAB6B,
RAPGEF1, RIN1, RPS3A, SAFB, SCN7A, SDC3, SERPINA1, SHOX2, SIGLEC5, SIX3, SLC25A37, SLC49A3, SLIT3, SPEF1, ST6GAL1, TCL1B, TSSK2, TYRP1, UROD, VAMP5, ZBTB44, ZNF484, ZSWIM1, ZZEF1

Decreased expression (98):
- UBE2NL (ubiquitin conjugating enzyme E2 N like (gene/pseudogene))
- EXD3 (exonuclease 3'-5' domain containing 3)
- PGPEP1 (pyroglutamyl-peptidase I)
- OPA3 (outer mitochondrial membrane lipid metabolism regulator OPA3)
- RPAP1 (RNA polymerase II associated protein 1)
- UNC119 (unc-119 lipid binding chaperone)
- ZNF365 (zinc finger protein 365)
- HCAR3 (hydroxycarboxylic acid receptor 3)
- POLD4 (DNA polymerase delta 4, accessory subunit)
- ZNF701 (zinc finger protein 701)
- LGALS3BP (galectin 3 binding protein)
- GBP2 (guanylate binding protein 2)
- ETAA1 (ETAA1 activator of ATR kinase)
- XRCC3 (X-ray repair cross complementing 3)
- PLEKHA6 (pleckstrin homology domain containing A6)
- TRPC4AP (transient receptor potential cation channel subfamily C member 4 associated protein)
- PIBF1 (progesterone immunomodulatory binding factor 1)
- DNM1 (dynamin 1)
- TCTN2 (tectonic family member 2)
- ZW10 (zw10 kinetochore protein)
- MXD3 (MAX dimerization protein 3)
- CBX4 (chromobox 4)
- CTDP1 (CTD phosphatase 1)
- REXO4 (RNA exonuclease 4)
- STYK1 (STY kinase 1)
- FAM216A (family with sequence similarity 216 member A)
- GLI3 (GLI family zinc finger 3)
- ASPSCR1 (ASPSCR1 tether for SLC2A4, UBX domain containing)
- DVL1 (dishevelled segment polarity protein 1)
- GALK1 (galactokinase 1)
- EFNA4 (ephrin A4)
- ZNF516 (zinc finger protein 516)
- CCP110 (centriolar coiled-coil protein 110)
- POM121 (POM121 transmembrane nucleoporin)
- GLS2 (glutaminase 2)
- RHBDF2 (rhomboid 5 homolog 2)
- ARHGDIB (Rho GDP dissociation inhibitor beta)
- IL4R (interleukin 4 receptor)
- TGS1 (trimethylguanosine synthase 1)
- HOXC10 (homeobox C10)
- P4HA2 (prolyl 4-hydroxylase subunit alpha 2)
- EFNA3 (ephrin A3)
- MPI (mannose phosphate isomerase)
- GIT1 (GIT ArfGAP 1)
- TOGARAM1 (TOG array regulator of axonemal microtubules 1)
- ZNF768 (zinc finger protein 768)
- CAPN15 (calpain 15)
- ACSF2 (acyl-CoA synthetase family member 2)
- CTNNBIP1 (catenin beta interacting protein 1)
- ZCWPW1 (zinc finger CW-type and PWWP domain containing 1)
- FBXW7 (F-box and WD repeat domain containing 7)
- PIM2 (Pim-2 proto-oncogene, serine/threonine kinase)
- ADCY6 (adenylate cyclase 6)
- ZNF34 (zinc finger protein 34)
- TRAPPC14 (trafficking protein particle complex subunit 14)
- SKA1 (spindle and kinetochore associated complex subunit 1)
- SCAI (suppressor of cancer cell invasion)
- H1-4 (H1.4 linker histone, cluster member)
- TIMM50 (translocase of inner mitochondrial membrane 50)
- RNF141 (ring finger protein 141)
- CCNL2 (cyclin L2)
- SH2D4A (SH2 domain containing 4A)
- ATAD5 (ATPase family AAA domain containing 5)
- TUBGCP5 (tubulin gamma complex component 5)
- CCDC186 (coiled-coil domain containing 186)
- BAHCC1 (BAH domain and coiled-coil containing 1)
- FANCE (FA complementation group E)
- POLD1 (DNA polymerase delta 1, catalytic subunit)
- LIN7A (lin-7 cell polarity scaffold A)
- EPN2 (epsin 2)
- STX5 (syntaxin 5)
- FAAP24 (FA core complex associated protein 24)
- SKI (SKI proto-oncogene)
- ANKZF1 (ankyrin repeat and zinc finger peptidyl tRNA hydrolase 1)
- TMEM121 (transmembrane protein 121)
- KCNG1 (potassium voltage-gated channel modifier subfamily G member 1)
- NMU (neuromedin U)
- NR1H2 (nuclear receptor subfamily 1 group H member 2)
- RNF126 (ring finger protein 126)
- ZSCAN26 (zinc finger and SCAN domain containing 26)
- GTF3C3 (general transcription factor IIIC subunit 3)
- ACYP1 (acylphosphatase 1)
- SIRT2 (sirtuin 2)
- KIFAP3 (kinesin associated protein 3)
- PROS1 (protein S)
- VPS37B (VPS37B subunit of ESCRT-I)
- ARL15 (ARF like GTPase 15)
- TUBA3D (tubulin alpha 3d)
- FLJ22184
- SLC10A3 (solute carrier family 10 member 3)
- TRAIP (TRAF interacting protein)
- TNFSF9 (TNF superfamily member 9)
- NES (nestin)
- RNF25 (ring finger protein 25)
- CHKB (choline kinase beta)
- IMPACT (impact RWD domain protein)
- MFAP2 (microfibril associated protein 2)
- BBC3 (BCL2 binding component 3)
